# FZD1 knockdown 96h HCC515

Organism: Homo sapiens
Source: Enrichr library L1000 Kinase and GPCR Perturbations
Set type: genes differentially expressed after knockdown, knockout, mutation or overexpression of the named gene
Resource: https://clue.io/

Up-regulated or higher (300):
ZSCAN2, FSD1, OR2J2, KCNJ9, PCDHB17P, KCNQ4, ZNF767P, GDF2, TTLL5, HIF3A, ANKEF1, SPIDR, MYO15A, DKFZP434C153, FBXW4P1, TBX4, CRIP2, ROPN1B, DDX43, RAB27A, GHRHR, NDFIP1, COX10, XAB2, PGAM2,
ADGB, SLIT1, PROSER1, RORB, RNF10, SLC6A2, TCHH, KLK3, CNOT6, CIDEA, PPIEL, SLC6A12, SELENOF, ZNF224, PIK3C2B, PAM, HLA-E, LINC00597, PISD, GLP1R, PSME1, NSUN5, COL3A1, TH, FCGR1BP,
ATP6V0B, SHCBP1L, PNN, CDK8, PCYT2, PABPN1, CFAP74, KDM4D, BTBD7, UBIAD1, ST3GAL5, SLC25A13, WFDC8, ERCC5, TRPC3, CAVIN2, SEMG1, DNAI4, TTC21B, HCRTR1, SARS2, NSUN5P2, MTCH2, NCLN, SLC27A3,
RUNX2, PRKG2, OPRM1, TMEM156, PPP1R13L, MADD, OLAH, UTP14A, ITK, BMP5, TLE6, RERE, PRR4, ADIPOR2, N4BP2L2, TBKBP1, NAALAD2, MFSD11, ZFP36L1, PKD2L2, F10, P2RX3, ST8SIA3, HAUS2, GIPR,
GJB3, CEP104, HOXB3, RAP1GAP, SLC16A10, CCDC69, CRH, KCNK15, USP49, FSHR, TAB1, KRT35, SNX29, FBXW12, GNGT1, SDHA, PURG, LOC100287590, TMEM212, DNAH2, DAPK2, TOP1, HS3ST3B1, HSPB7, ANXA2P2,
HROB, BPY2, CFAP410, FMO6P, VSIG10, TRPM1, ASMT, REXO4, LOC729799, SMG5, FGF21, DRAM1, ZNF500, ARHGEF15, GSTM4, KRT5, PSORS1C2, TAF1D, CTF1, GNL3L, HS3ST1, LOC647070, NEU2, CCDC7, ABCB11,
OR2F2, TIMM50, HNRNPA3P1, TTC22, CEP112, CORIN, KIF24, LOC100505960, STX17, PANK4, PER1, H2AC15, ACACA, LMBR1L, HIRIP3, MTMR7, SMYD2, AGA, NR2F2, MPST, PCCB, SPTB, ZNF268, TIMCC, DBP,
AKAP4, IRS4, TUBA3D, SVEP1, GON4L, GTPBP10, ZNF157, SIGMAR1, GREB1L, JCHAIN, PDHA1, CLOCK, ARHGEF1, BRD7P3, FCGR1A, RPL3, PPIAL4A, TRIM17, NBR2, FAM106A, FABP3, GRP, NUDT13, SIL1, LMAN2,
MAPKAPK2, KIAA0232, KRT19P2, COX7A2L, ZIC4, GOLGA2P5, LOC100130741, VPS9D1, ACAD10, SLC5A4, WASHC3, ITGA5, ZBTB7A, SP140, NECTIN2, CYTH2, KLHL21, ITPKC, GFUS, GH2, AIF1, SNTG2, WDR55, ZNF675, ATXN2,
VOPP1, PLP1, MAGEB3, BTF3P11, ZNF146, CBLB, PPP1R11, ATP5MC2, GZMK, MTRF1, ITIH3, ATP5F1C, MAP7D1, CAV1, RASSF2, OVGP1, LOC282997, SETD6, VCX2, PIAS3, PFDN6, ZNF343, CDC34, GPR39, APEX1,
PRELP, ALOXE3, ADAM5, NUP214, SLC66A2, CCL27, GREM2, DGKD, LOC399491, MYH7B, KLF12, SOX15, RBP3, MRPS14, BCL2L2, ITGA6, CARD8, GAPDHS, PPP6C, ST13, C2orf68, GLRA3, THOC5, GRK1, CABIN1,
RMND5B, G3BP1, IL3, KIAA0319L, CYSLTR1, SMAD6, KLF10, KIAA0894, BOK, GCHFR, TEF, CUTA, KLHL18, CTNNA1, CDC73, SYCE1L, GLP2R, HYI, FGF3, WDR25, OR1F1, WRNIP1, PTDSS1, FAM182B, AVEN

Down-regulated or lower (300):
ABHD17A ABHD6 ACOX3 ADAM12 ADAM20 ADAM22 ADH6 ADK AGPAT3 AGRN AMH ANGPT4 AP3D1 APC APEX2 ARCN1 ARL4D ART1 ASAP3 ASPN ATF5 ATG14 ATP5PB ATP6V1H AUNIP
AZGP1P1 BCAP29 BCAS2 BDKRB1 BFSP2 BICDL1 BIN2 BIRC5 BLZF1 BMP10 BMP2 BMP6 BPTF C10orf88 C1orf21 C1orf50 CACNA1S CACNA2D3 CAPRIN1 CAV3 CCDC28B CCNT1 CD3D CD59 CDK3
CDX1 CER1 CHRM4 CHRNA6 CILK1 CLN6 CMAS CNR1 COL4A1 COPA COPS4 COX17 CP CROCCP2 CSTF2T CUBN CUL4B CYP20A1 DCAF4 DCLRE1B DCTN5 DHRS7 DLC1 DMD DNAJC16
DNAJC17 DNMT1 DNPEP DOLK DST DUOX2 DVL2 EIF2S2 ELAC1 ELP3 EML1 ENOPH1 EOLA1 EXTL2 FAF2 FAM20B FANCC FASTK FBXO38 FNBP4 FOXE1 G6PC2 GALR3 GATA4 GATC
GBX1 GDF11 GET3 GPHN GPM6B GPR173 GPR50 GRHL2 GYPE H2BC15 HAUS6 HCFC1 HMG20B HMGXB3 HPCA HS6ST1 HSD17B4 HTR3A HUWE1 HYDIN ICOSLG IER3IP1 IFT122 IGSF3 IL22
IMPG2 IREB2 IRGQ JMJD1C JRKL KANSL2 KCNE5 KCNJ14 KIAA0930 LARP7 LCMT2 LLPH LMO4 LOC155060 LOXL3 LRP4 LRRFIP2 LYL1 MAD2L1 MAP3K19 MCM3AP MELK MEP1B METTL25B MICU1
MPP2 MREG MRPS18C MST1R MYBPC1 MYBPH MYCT1 MYH7 MYO9A NCKIPSD NDUFA6 NEURL1 NFX1 NID2 NKRF NLGN4X NME3 NNMT NOL6 NR1I2 NT5E NTNG1 NUP107 NUS1P3 OAZ3
ORC3 OSBPL3 OXR1 PALB2 PAPPA2 PARM1 PBX1 PCDHGA3 PCNX2 PDE8A PIGO PITPNC1 PKD1 PLD1 PLPP3 POLR2G POPDC3 PP14571 PPARG PPCS PPM1A PPM1H PPP1R3C PPP2R1A PRAMEF10
PRLH PROZ PRPF18 PSMB10 PTPRT PUM3 PYCR3 QSER1 RAB35 RAB3GAP2 RAB5A RAPSN RECK RELA RFC4 RFX2 RHEB RHO RIOK2 RPL37 RPS17 RPS27 RPS7 RXRB SAA4
SALL1 SAR1B SAV1 SCG2 SCLY SEC14L5 SEMA7A SF3B1 SGK2 SH3GL3 SHMT2 SHROOM2 SIRAL2 SLC16A2 SLC17A5 SLC25A32 SLC30A10 SLC35F6 SLC4A7 SLC6A6 SPAG1 SPEF1 SRF SRRM1 STAG1
STAM2 STEAP3 STX18 SULT1E1 SUN1 TAAR5 TADA3 TBC1D16 TBC1D19 TBL2 TCP10L3 TDP2 TEX13A THAP12 TIA1 TIMM8A TMED7 TMEM43 TMEM51 TMLHE TNFRSF11A TOB2 TOP3B TP73 TPBG
TRAIP TRPV5 TSN TSPAN3 UBFD1 UIMC1 URB1 USP46 VPS33B WDTC1 WWP1 YAF2 ZBED5 ZC3H14 ZC3H3 ZC4H2 ZDHHC17 ZFHX4 ZFP36 ZFP37 ZIC3 ZNF197 ZNF556 ZNF592 ZNF839
